RP11-395B7.4-ASO_G0227053_03-DEGs
Homo sapiens, Enrichr library FANTOM6 lncRNA KD DEGs

Set type: genes differentially expressed after knockdown, knockout, mutation or overexpression of the named gene
Resource: https://fantom.gsc.riken.jp/6/

Up-regulated or higher (554):
ABCA2, ABHD11, ABL2, ACOT11, ACOT4, ADA, ADAMTS6, ADAMTS7P4, ADGRG1, ADIPOR1, ADIRF, ADRB2, ADRM1, ADTRP, AGMAT, AHNAK2, AIFM2, ALDH5A1, ALKBH2, ALKBH6, ALS2CL, AMZ2, ANKEF1, ANKRD13C-DT, ANKRD23,
ANKRD39, ANKRD53, ANLN, AP1M2, APLP1, AQP11, AQP3, ARHGAP29-AS1, ARL8A, ARRB2, ARRDC1, AS3MT, ASAH2B, ASRGL1, ATAD2, ATF5, ATG4D, ATOH8, ATOSB, ATP8B1, ATP8B3, AZIN2, B4GALNT1, B4GAT1-DT, BAIAP2,
BATF2, BCDIN3D, BCL2L11, BIRC3, BLVRB, BNC1, BRF2, BRI3BP, BSDC1, BTBD10, BUB3, C10orf88B, C12orf75-AS1, C19orf33, C1orf53, C1QTNF2, C9orf72, CAMK1, CAMK2N2, CARD10, CATSPER1, CATSPER2P1, CBLL1-AS1, CCDC13, CCDC136,
CCDC69, CCDC88B, CCHCR1, CCL26, CD163L1, CD36, CD55, CD68, CD82, CD83, CDCA7, CELSR2, CENATAC, CEP19, CEP250, CEP72, CERS1, CGAS, CHAF1B, CHERP, CHKB-DT, CHLSN, CIB2, CIRBP-AS1, CLCN2,
CLDN11, CLMB, CLN8, CLU, CMAS, CNNM4, COQ10A, COX17, CPA4, CRIP1, CRYL1, CSRP1-AS1, CTSH, CXCL3, CXCL8, CXorf38, CYB5R1, CYB5R2, DCXR, DDIT4L, DENND2D, DEPDC4, DGCR6, DHRS12, DHX58,
DIAPH2-AS1, DIS3L, DLL3, DMC1, DNAAF19, DNAJA4, DNAJB4, DNAJC28, DOK4, DPF1, DPF3, DPP3, DTNB, DUSP1, DUT, DYNC1I1, E2F2, E2F8, EFL1, EFR3B, EGFL7, EID3, EIF4E3, EIF5A2, EME2,
ENPP4, EPHX2, ERCC2, ERCC6, ERRFI1, ESM1, ETNK2, EXOSC10-AS1, FAHD2B, FAM110A, FAM131C, FAM169A, FAM187A, FAM216A, FAM219A, FAM222A, FAM241B, FAM66C, FAM86JP, FAM89A, FAXC, FBXO6, FCRLB, FES, FHOD3,
FKBP4, FN3K, FOSL1, FUCA1, FXN, FZD8, GAL, GALK1, GALNT12, GAMT, GATA2, GCA, GDAP1, GDF1, GDPD1, GEMIN4, GINS2, GIPC2, GMFG, GMPR, GPR39, GPX3, GRK3, GSAP, GSTZ1,
HAGH, HDAC2-AS2, HELZ2, HERC4, HERC5, HERC6, HLA-DPA1, HLA-DPB1, HMCN2, HMGN2, HMMR, HPSE, HRCT1, HS3ST3B1, HSD17B8, HSPA12A, HSPA4L, HSPB8, HVCN1, IL11, IL27RA, IL32, ING3, INO80C, INPP5E,
IRF7, IRX2, KCTD14, KEAP1, KIAA0930, KIF13B, KLF2, KLHL2, KPTN, KRT15, KRT7, KRT80, KRTAP1-5, KRTAP2-3, L2HGDH, LAMB3, LAMC2, LANCL2, LASTR, LETM2, LHX9, LINC00452, LINC00707, LINC00840, LINC00857,
LINC01270, LINC01426, LINC01679, LINC02104, LINC02381, LINC02802, LINC03011, LIPT2, LOC100130111, LOC100507156, LOC105369391, LOC105371592, LOC124904535, LPIN3, LRP8-DT, LRRC2, LRRC43, LRRC8C-DT, LSP1P4, LY6G5C, LYL1, LYSMD2, LZTS3, MAFF, MAGEE1,
MAGI2-AS3, MANSC1, MAP3K7CL, MAPK8, MAPK8IP1P1, MAPRE3, MB21D2, MCM6, MDK, MEAK7, MELTF, METTL27, MICALL1, MIEF2, MIR155HG, MIR31HG, MLF1, MLKL, MOCS2-DT, MPV17L, MSRB2, MT1L, MTA1-DT, MYBL2, MYC,
MYEF2, MYRF, NADK2, NAGS, NAV3, NCEH1, NEK8, NEURL1, NEXN-AS1, NFE2L3, NFKB2, NFKBIE, NFRKB, NIT2, NOCT, NRG2, NRIP3, NRROS, NSFL1C, NTSR1, NUDT12, NUDT14, NUDT8, OAS3, OCIAD2,
ODC1, ORC1, OSGIN1, OXCT2, P2RX5, PANX1, PAQR3, PAQR4, PAXIP1, PCCB, PCGF3, PCLO, PCNA, PDK3, PDRG1, PGAP2, PGBD2, PGM2, PHF7, PHLDA2, PHYH, PIGX, PIM3, PIRAT1, PKIA,
PKMYT1, PKP3, PLA2G4C, PLAAT3, PLAU, PLCD4, PLCG2, PLCXD1, PLEK2, PLEKHB2, PLEKHN1, PLK2, PLPP2, PMAIP1, PNMA8A, PNP, POLE2, POMGNT2, POPDC2, PPDPF, PPP1R26, PPP1R26-AS1, PRKAA2, PRKCQ-AS1, PRR7,
PRSS3, PSCA, PSMA1, PSMB1, PSMC1, PSMC2, PSMC4, PSMC6, PSMD1, PSMD11, PSMD12, PSMD3, PSMD6, PSMD7, PSMG3-AS1, PSTK, PTPRG-AS1, PTPRH, PTPRN2, PTPRQ, PTRHD1, RAB15, RAB20, RAB38, RAB3A,
RAB4A-AS1, RAB6B, RABGGTA, RABIF, RAC2, RASGRF1, RBM18, REEP2, RELB, RELT, REX1BD, REXO5, RGS14, RHBDL1, RILP, RIMKLB, RIN1, RIPOR1, RN7SKP11, RNF123, ROBO4, RPL13AP20, RPS6KA1, RPS6KA5, RPS6KL1,
S100A2, S100A3, SACK1H, SCML2, SCN5A, SCNN1D, SCOC-AS1, SDHAF4, SDSL, SEMA4F, SERP2, SERPINB10, SERPINB9, SFMBT1, SFXN4, SH3BGR, SH3TC1, SLBP, SLC16A14, SLC25A22, SLC25A4, SLC29A1, SLC2A4RG, SLC35E4, SLC39A8,
SLC43A2, SLC44A2, SLC45A1, SLC46A1, SLC66A3, SLC67A2, SLC68A1, SNAPC1, SNCG, SNX16, SNX21, SP2-AS1, SPAAR, SPAG1, SPATC1L, SPR, SPRED3, SPTBN4, SRD5A3, SRP14-DT, SSNA1, STARD6, STN1, STRBP, STRIP2,
SUCLG2-DT, SVIP, SWI5, SWSAP1, SYTL4, TAF6L, TDRKH, TEN1, TEN1-CDK3, TENT4B, TEX29, TGFBRAP1, THEMIS2, THNSL1, TIRAP, TJP2, TMEM164, TMEM171, TMEM191A, TMEM41A, TMEM54, TMX4, TNFAIP2, TNFAIP3, TNFRSF10A,
TNFRSF10B, TNFRSF1B, TOR4A, TPD52, TRAF3, TREX1, TRIM36, TRIM47, TRIM61, TRIM68, TTC12, TTC4, TUBA4A, TUFT1, TXNRD2, TYMS, TYSND1, UACA, UBE2D4, UGT8, UHMK1, UNC45A, UNG, UNKL, UPP1,
UQCC2, VPS37D, WDR76, WWC1, ZBED5-AS1, ZC2HC1C, ZFAND2A-DT, ZNF138, ZNF185, ZNF30, ZNF365, ZNF382, ZNF433, ZNF438, ZNF44, ZNF441, ZNF442, ZNF563, ZNF567-DT, ZNF619, ZNF625, ZNF653, ZNF670-ZNF695, ZNF682, ZNF774,
ZNF784, ZNF823, ZNF844, ZNRF3

Down-regulated or lower (1066):
ADAMTS9, MARCKSL1, RUNX1T1, PRPH2, RPL9, RIC8A, SNHG32, CNN2, RPL36A, F2R, LOC105374836, ATRN, SVIL-AS1, BCAT2, P3H1, CAB39L, MEF2C, ZNF385D, ATR, SNORD51, ETV6, SSPN, ARRB1, ZNF519, BMP1,
TMEM200A, FLRT2, C1orf198, MATN2, CPS1, TECPR1, PRH1-TAS2R14, PLEKHA3, DAB1, TENM4, ADCY9, LAMB1, SMAD7, IRAG1, SETBP1, CLDN7, TBC1D8B, ATP6AP1, KLHL24, FHL3, PSAT1, SLC35E2B, BACE1, INMT-MINDY4, CHN1,
FAM20A, ABHD18, RPS4Y1, SHANK2, MAP7D3, DRC8, RPS17, NTF3, CPSF2, LINC00472, NCKAP5, INMT, ADAMTS2, FKBP9, RNF24, ME3, ACOT8, COL21A1, KIFC2, KMT2C, COL1A2, SCAPER, JARID2, TRAPPC9, NR1H3,
LTBP2, RPL7A, H2AC21, PTK7, VPS13B, RALGAPB, ARMCX2, MAML1, NR2F2-AS1, TRIB3, TBL1X, CAMK1D, RNF152, GPC2, LINC00632, PLA2G12A, SREBF1, CARNMT1, CPM, RFTN1, DIPK1A, LRRC27, TNFRSF19, S1PR3, HSPB1,
VASN, H2BC26, FYN, ST6GALNAC3, DDIT4, FSTL1, TUBA1A, CALHM5, PCDHGA11, MAPKAP1, PLEKHA5, NCAM1, FHL1, PTPRG, LRRC15, MCEE, TGFB1I1, CDC14B, ADGRL4, SIPA1L2, CHIC1, SRPX, PCBP1-AS1, SYVN1, KYNU,
SLC39A11, CHST11, MTMR9LP, PHGDH, TRRAP, MDFIC, PCNX2, COX10, SOX12, NOL6, GPC6, MED14, MANEA, THBS1, ADARB1, DACT1, KDM3B, SMARCA4, KCNJ2-AS1, LOC652276, TBC1D4, IGF1R, NEGR1, UBLCP1, MCTP2,
H4C16, TACR1, INVS, WDR5, TNFRSF11B, LAMB2, ADM2, ZNF767P, ALX3, SHTN1, EEPD1, TYMP, ARL15, RNASE4, RNF217-AS1, GLI1, PLAG1, ELN, ZNF106, EPHA3, THOC6, RAB8B, CHPF2, WFDC1, CALR,
IER5L, MAF, PLEKHA6, SAMD5, PSTPIP2, BAZ2B, PACS2, NOS1AP, EDNRB, CHRM2, SHOX, ZSCAN23, ASNS, TCEAL9, SLC6A6, POGZ, STK25, SNTB1, PRKG1, REV3L, CLCN5, CEBPZOS, ISL2, ACTN1, WDPCP,
ENPP2, MAP2, GRIA3, DHCR24, RRBP1, FTL, HNMT, MMP16, PIGQ, MAPK7, EFNA5, ITGB8, PABPC1L, CPT1A, CACNA2D1, RORA, GABARAP, PDGFRL, XBP1, E2F7, TPGS1, PHETA2, PTCH1, PXK, CREB3L1,
JAZF1, PIK3IP1, WTAPP1, PODNL1, COL14A1, TENM2, TLN2, HDAC4, MMP2, COL8A1, LRRK1, IFT122, DDIT3, STXBP4, HSF1, HCFC1R1, NBAS, RPS10, BCAS4, BCAS3, TMEM161B, CHD1L, AKAP6, SBF2, AHR,
FBXL18, FAM20C, AMIGO2, RPL32, VDR, MRPS28, CLMP, FRAS1, RPL6, DOCK1, SCFD2, GAB2, DM1-AS, LCLAT1, TUBGCP3, WNT2, CARD16, ZFP36L2, MIR199A2, TMTC1, FNDC3B, KCNH1, CLEC16A, PFKL, GPC1,
TRIB2, EEIG1, WDR90, JDP2, IL1R1, MYOF, CRABP2, LRP10, EXTL2, PRTFDC1, EVA1C, HELZ, OSBPL5, RAB18, RAB11FIP3, CTHRC1, PAMR1, LOC374443, PHKA2, ITGAV, MXRA5, RPL10AP6, CRADD, HGF, PLCB4,
EVC, TNS1, ARFGEF1, SEPTIN6, ARMCX3, ELP4, RABGAP1L, LYPD6B, PPP2R3B, SND1, MITF, DPH5-DT, PALM2AKAP2, SNORD83A, APBA1, GRB10, PGRMC1, AGPAT4, CRTC1, THBS2, CPED1, RAI14, SERGEF, DSE, RIPOR2,
TNS3, MLPH, COL18A1, ABCC3, RPL36, LAMA2, HSD17B11, COL27A1, TMEM263, FBXO36, EIF2AK3, PPHLN1, HSD3B7, CAPZB, SEMA3E, POGLUT2, QPRT, CLNS1A, BDKRB2, KLHL22, CALD1, YY1AP1, NALF1, POC1B, TRPS1,
TRIM16, SLAIN2, SERTAD2, ZNF277, EYA1, GREM1, ANGPTL2, RPL23, HMCN1, RTL3, GFUS, PROS1, STAG2, RPL17, ATP11A, AHI1, RTN4RL1, SLC7A7, ZNF827, LINC01397, ADAMTS12, CASP1, ITGA4, CFDP1, MRE11,
SALL1, OSTC, TSNARE1, SELENOP, SHMT2, EBF1, PTGER2, PCMTD1, JAKMIP2, SLC43A1, DMXL2, PNRC1, CDH3, EFEMP1, CPXM1, PELI2, FCRLA, GPX8, CEBPB, MPRIP, MACROD1, MAD1L1, NFE2L2, GAB1, APBB2,
TTTY15, SNAP25, LINC02202, FILIP1, GBA1, GTF2IRD1, LGALS3, CLDN4, ZNF536, NFIL3, ANKH, ZMYND8, HEPH, ACAN, CUEDC1, NID2, RPL27P4, APOL6, SIPA1L1, CPQ, TCF7L2, CPXM2, MRPL48, STK24, CDCP1,
TENM3, RPL7, NR2F1, RPL6P27, SEMA3C, CCDC80, COL12A1, RHOBTB1, ZFYVE21, PAK3, RCAN1, ARSJ, ATP6V0D1, SCD, CUX1, RASGRF2, SNX24, CCDC102B, CSRP2, RPS18P12, RACK1, INKA2, LOC105372522, AMOT, RGS2,
YARS1, CTSK, CSTPP1, ANG, EMX2OS, THBS3-AS1, DPP4, CLDN22, LIG1, TRIM16L, FPGS, HSPB3, SLC52A2, ADGRL2, ITGA11, SOCS2, RPL41, CILK1, COL6A2, ATXN1, GRIK2, LRIG3, GATB, LAMA4, POC1B-GALNT4,
CFH, PPP3CA, LRRC20, DOP1B, FAM110B, AKT1S1, AIG1, ZNF567, CENPP, NEK11, SPARC, LOC100507053, TLN1, MRGPRF-AS1, TTLL5, COL1A1, SHOC2, RSPO3, PLCL1, GABRE, TNC, KCNJ2, RPL13, RPL10P9, ANK2,
COL5A1, MTCO1P40, VPS50, ATRX, ATP7A, SEC31A, ALDH1L2, TMT1A, ZMIZ1-AS1, ARHGAP31, H2BC12L, ACKR4, ZHX2, CTBP2, STMN2, GARS1, RBM19, CTNS, CACNA2D3, GALNT2, PSMD14, AJAP1, COL3A1, TSPAN5, TVP23C,
SERPINH1, HERC1, TULP4, MIR99AHG, SNORD48, GTF2IP4, CYYR1-AS1, RALGAPA2, COL13A1, MAP1B, ZNF300P1, ELOVL5, NDUFA10, THSD4, XPO1, ZFHX3, RPL24, NR2F1-AS1, LTBR, KIF26B, F2RL2, PGM2L1, HIVEP1, LYST, VSIR,
BTN3A3, SPATA13, TBL1XR1, QPCTL, ABTB3, LSAMP, LINC01615, PDIA5, PMP22, LINC00662, CNPY4, PBX1, LPAR3, NQO1, RARG, ABTB2, SEMA3D, GAL3ST4, GLMN, C9, NRAV, ZNF521, SIX5, TMEM65, POU6F1,
TSPAN13, FLJ12825, DRG2, DDX10, PDE1A, CNPY3, ADD3, NCOA3, GSE1, SOX4, RPL35A, PDGFRA, ANKRD10, TXLNA, TXLNB, SEC11A, NUDCD3, CXCL6, PDGFD, NUPR1, TUBB2B, LOXL3, PCDHGB7, ZBTB20, SNX18,
ETV4, ATF4, MGST1, CACNA1C-IT2, CEBPD, EPHB1, DDX46, IL21R, WDR35, RPL22L1, DPP9, SLC38A1, PTPN21, DNAJB9, SENP7, CCDC57, LGR4, PAPPA, PLXND1, LMF1, NMT2, MSI2, EPB41, GLT8D2, NPR3,
CSMD2, NUTF2, LINC00578, ADCK1, POLR3E, MLLT3, SYPL2, BTN3A2, MCC, RPS6P1, SVEP1, FBLN7, NME7, ECE2, PCDHGA6, KCTD15, LARGE1, RPL26, KAZALD1, HM13, WWTR1, LMO7, RETSAT, WASF1, ATF7-NPFF,
PLXNC1, TET1, COL24A1, RGL1, PARD3, ARSL, MIR181A2HG, MASP1, UBE4A, DESI2, JAG1, SEMA5A, XYLT1, SFXN2, ZNF618, PALLD, LOC100130207, ADRA1D, SNHG10, FENDRR, HSD17B2, CCDC40, SLC16A7, ST3GAL1, CASP10,
RPL18, KCNK2, RPL37A, PLA2R1, SERPINE2, FAM120A, PDGFRB, EPAS1, FBXL7, GRIA1, HTR2B, BCL11A, APP, LOC105369632, PIK3R3, VAT1L, SLC1A3, LHFPL6, FMN1, PEX39, INSYN2B, P4HA3, ABCC4, MTCH2, PRAF2,
NFYC, APCDD1L, MTUS1, FOXP2, ABCA5, TTLL7, CNN1, PCK2, EXOC3, MCM3AP, BTN2A1, ZFYVE26, PRXL2B, TTC7A, SERINC5, SHROOM3, RSRC1, MAMDC2, P2RX7, CHD6, LTBP4, SORL1, TAMM41, PIP4K2A, KCNE4,
EHBP1, CHRM3, RPS2P5, RPS6, AJUBA, PPP6C, LPIN1, CD109, ITGA3, ANGPT1, HSPA5, MDN1, INHBA, CH25H, TMEM214, SH3D19, EIF2B3, RAP2C, MEGF6, RGMA, RPL31, ALDH1A1, GRAMD2B, PITRM1, VCAN,
IFT80, DPT, LOC100128398, ENG, MOXD1, SCHIP1, FBLN2, TMEM119, ANKRD44, RPL29, EML4, PCDH18, CTDSP2, FAM117B, MAMLD1, SETX, UBE3D, COXFA4L2, LRATD1, TSHZ3, ADAM12, TMEM60, SLC14A1, MINK1, TGFBI,
FZD2, THBS3, PACS1, SLC7A11, TOX2, LMOD1, NRP1, ANK1, ZNF425, PDE4B, FRY, JAK1, LRP1, MIR3188, LUM, UBA5, LDB2, THAP9-AS1, ARSK, NHSL2, SYCP2L, SMAD3, ALPK1, TMEM135, FN1,
TTC28, PEPD, TRIM34, KLF8, MUC12-AS1, DST, MBOAT1, SGIP1, RHBDD1, PTPN4, GMDS, GSDMB, CNTNAP1, BICRA, NUBPL, TIAM2, COL11A1, RPL15P3, SVIL, RPS10-NUDT3, BNC2-AS1, ARFIP1, SNED1, LOC100128966, MME,
SETD5, KCNT2, ADAMTS9-AS2, TMEM45A, FADS1, PTPN13, HEATR1, SAMD12, DIO2, BICC1, RPL7P9, AFF3, CBLB, GAS1, ACKR3, FGF13, TBX18, SLC38A6, WARS2, ABLIM1, PDE5A, SLC38A11, CDH13, NVL, LRIG2,
A2M, RPL5, ZMYM3, NCAPH, DYRK1B, OSR1, MAGEH1, RGS17, PGGHG, DAPK2, MAML3, DBT, FAP, ADAMTS3, NAB2, ARL16, GAS6, CCDC170, PTGS2, HSD17B1, BBS9, EXOC6B, EVL, KAT2B, PDE7B,
TMEM198B, AGAP1, CSF1, AKR1C3, GNPTAB, OS9, EIF4G3, KIRREL1, PPIB, FARP1, PXDN, SNORA38, THOC2, SLC29A2, LIPG, SBSPON, P3H2, C6orf47, UVSSA, ITGA10, TSHZ2, LINC00968, CMSS1, ARMC9, TSPAN9,
NHS, RPS6KA2, MFHAS1, TLDC2, ZDHHC14, SRGAP1, DAAM2, TAOK3, SEC16B, MIX23, MSRB3, HDLBP, DPP4-DT, ABI3BP, MIRLET7I, L3MBTL3, LOC100289473, H2AC25, SLIT2, PRR4, TCF21, DYNC2H1, ITGA1, FBXL17, P4HA1,
RHOJ, GJA1, KDM4C, FBN2, PRICKLE2, GLI2, MLXIP, TCIM, PDE8B, RPS15A, PDIA4, ATP2A2, LOXL2, S100A4, FXYD5, FIBIN, KITLG, TRIM2, DDX24, TRIM33, GPHN, PDZRN3, ST7-OT3, CHAC1, PNPO,
GLUD1P3, FADS2, TRERF1, LURAP1L, LTBP1, NNMT, GULP1, RN7SL521P, MBTPS2, MTCL2, PRRC2A, IDI1, MAGED1, SLC7A8, COPS7B, PRSS12, NUAK1, LINC01128, RPS18, STAT2, PTBP3, MAML2, PGD, TKT, NCOA2,
PRRT2, PTGER3, DPYSL2, SIX4, ITSN1, BTBD9, BNC2, MARF1, ASTN2, ITGA8, DGKH, RFX3, PODN, THRB, SYNJ2, SLC6A9, COBLL1, BTN3A1, RP9P, AP1S3, G6PD, CCNB1IP1, ERGIC1, RASA1, BHLHE41,
IGF2BP3, AKR1B1, HYOU1, KMT2E, ORMDL3, RIC1, BRAF, PRKCH, SUPT3H, C20orf96, CDKN2B, FKRP, FKBP7, NF2, PCDH10, FUT8, FGD6, LRRC51, TRPC6, MECOM, GRIA4, SAMD11, MMP14, RPL36A-HNRNPH2, PLEKHM1,
ARHGEF10L, PRUNE2, SNTG2, TAGLN, ARNT2, ETV1, ZNF254, TVP23C-CDRT4, CTIF, SH3PXD2A, ST7-OT4, GLI3, TXNRD1, UFM1, AVEN, OLFML3, ZNF608, AKR1C1, FABP3, CBS, DDAH2, STAG1, WFDC21P, DCN, CRYAB,
SLIT3, MICU1, ASPN, MEX3B, ARID1B, KLF13, SLC17A5, PITPNM3, SGK3, COMMD10, RPL9P7, PPIEL, MTMR14, PCSK9, CENPC, SDC2
